SARDH
Homo sapiens, CM4AI KOLF21J CRISPRi Gene Perturbation Atlas, Harmonizome

Up-regulated genes (225):
ABRAXAS2, ACP3, ADAM21, ADAM32, AGBL1, AMER2, ANKRD62, AOAH, AQP7, ARHGAP40, ARPC2, ART1, ASAH2, ASNS, ATG4A, B3GNT4, B4GALNT1, BCAS1, BCL2A1, BCL2L2, C20orf204, C5orf47, CALM2, CALY, CCDC177,
CCNB3, CCNI2, CCR4, CD177, CD19, CD22, CD300A, CD300E, CD79A, CD8A, CDH17, CDH22, CEBPE, CFB, CIMIP7, CLDN11, CLDN14, CLDN23, CMPK2, CMTR1, CNGB1, COL11A2, CPXM2, CRHR1, CST11,
CTDSPL, CTRL, CXCR5, CXCR6, CYP27B1, DDX4, DEFB134, DGAT2L6, DHX30, DMKN, DRC12, EEF2, EIF4A2, ELAC2, EPHA10, ERICH3, ERICH6, EVI2A, FAM186A, FAM216B, FBXO39, FGFR1, FITM1, FKBP2, FLI1,
FOSB, FXR2, GAPDHS, GDPD3, GFOD2, GH2, GIPR, GLRA3, GLYATL1B, GOLGA8M, GPALPP1, GPR68, GTPBP6, H1-2, H3-5, HBZ, HGFAC, HIC1, IHO1, IL11, IL12A, IL17B, IL18R1, ISL1, ITPRID1,
JHY, KASH5, KATNAL2, KCNA1, KCNJ15, KCNS2, KHDC3L, KLHL6, KLK5, KNG1, KRT86, KRTAP5-11, LCN2, LDLRAD2, LEP, LPA, LRRC32, LRRC3C, LRRC56, LY86, MAEL, MAGED4, MEIOSIN, MICAL2, MLANA,
MLC1, MMP3, MT3, MUC20, MYH6, MYL4, MYL6B, NANOS2, NIPSNAP1, NKAPL, NPIPB8, NTSR1, NUDC, NYAP2, OAS2, OC90, OR10A2, OR2A7, OR56A3, OSTN, OTOA, P2RY8, PABPC4, PATE1, PCDHB9,
PCDHGA11, PCDHGA2, PEAR1, PGAM2, PGPEP1L, PHACTR1, PHF24, PKHD1L1, PLAC1, PNMA5, POU4F1, PPP1R2C, PRR4, PRSS23, PTH2, RAD1, RAD51C, RAMACL, RASSF6, RDH16, RHCG, RNF19A, RPL10A, RSPH6A, RUNDC3B,
SCML4, SELENOP, SELENOS, SERPINE3, SERTAD3, SH2D4B, SIVA1, SLC22A13, SLC39A4, SLC39A5, SLC6A17, SLC7A10, SPEGNB, SPINK14, SPINK4, SPMIP10, SUGP2, SVOPL, TAL2, TAMALIN, TEF, TEKT5, TESPA1, TEX48, TLDC2,
TMEM132E, TMEM14C, TMEM176B, TMEM215, TMEM225B, TMEM72, TNFRSF18, TNFSF15, TNMD, TP53AIP1, TPBGL, TREX2, TRIM74, TSLP, TTC4, UPB1, UPK1B, USH1G, VWF, WNT11, WNT7B, ZAN, ZC3H7A, ZNF396, ZNF575
